c-Kit-IN-1_NCI-H2347
Homo sapiens, Harmonizome dataset Tahoe Therapeutics Tahoe 100M Perturbation Atlas

c-Kit-IN-1 perturbation in NCI-H2347 cell line (Tahoe Therapeutics)

Set type: drug perturbation
Association: gene-drug perturbation associations by differential expression of gene following drug perturbation
Measurement: gene expression by RNA-seq

Increased expression (100):
TRIO, NDRG1, DTNA, FNDC3B, FHIT, NAMPT, ERO1A, GBE1, FHIP1A, TXNRD1, PTK2, HSP90AB1, ASPH, GOLGA4, UBA6, TSC22D2, ZFAND3, GLS2, UBE2E2, HNRNPA1, GARS1, CHD1, NPM1, HIF1A, NFKB1,
DLG1, PRRC2C, CCNL1, MYH9, LDHA, RNF145, HSPA9, CTNNB1, ELL2, GPHN, TFRC, EEF1A1, BHLHE40, TAF1D, ADAM9, RLF, PPP2R2A, MATR3, DHX15, ATP13A3, TPD52, SLC2A1, MGAT5, RBM25, EEF2,
PTP4A2, PCBP2, RUNX1, CLIP4, NUP58, PABPC1, ATP2B1, TARS1, USP9X, EIF4G2, PGK1, KMT2E, CLINT1, PRKDC, TFG, MAL2, APP, B4GALT5, DYRK1A, SREK1, GSK3B, SLMAP, NCKAP1, CLTC, SLC7A11,
RYBP, SMYD3, HIVEP2, NPTN, PUM1, HNRNPDL, WDR43, SPAG9, PDIA6, KCNQ5, WAC, HSPA8, MAP4K3, SEC23A, NGLY1, XPO1, CDC73, STT3B, LRBA, NAA15, HNRNPU, ARRDC3, IL6ST, ZNF207, PPARD

Decreased expression (100):
ACTG1, GAPDH, ITGA2, PTMA, TPT1, LMO7, FBXO32, TMSB10, FTL, RPS8, TM4SF1, LIMCH1, RPS29, CCND1, RPS3, RPL34, SAMD4A, RPS23, RPS13, RPLP1, IGFBP3, FTH1, EIF1, RPS6, LPP,
RPL35A, ZSWIM6, HLA-B, TPM4, VCL, IFI6, RPLP2, RPL9, BZW1, RPS27A, GNAS, FN1, S100A10, RPL31, PDLIM5, EXT1, MYO6, SOX4, EEF1D, RPL11, SQSTM1, ISG15, EFNA5, IFI16, RPL19,
ALCAM, VIM, AHNAK, TMSB4X, S100A6, RPL37A, RPS25, RPS17, RPS12, MYO1E, SP100, PARP14, RPL8, FBXO34, TIMP2, MAP3K13, KRT7, WSB1, ZC3H3, RPL23, RACK1, RPL12, BASP1, HLA-A, INTS6,
RPS10, CSTB, ARHGAP20, IFI27, CALM2, POTEF, RPLP0, KLHL24, AHNAK2, RPS15, GOLGB1, KRT18, ATOSA, LAMC2, CALM1, MYL12A, FBXL20, SACK1A, CD55, TBCA, CAVIN1, ARL6IP1, IFITM3, RPS27, RIGI
